Organism: Homo sapiens
Source: Enrichr library LINCS L1000 Chem Pert
Set type: genes differentially expressed after treatment with a drug or compound
Resource: https://clue.io/

Up-regulated or higher (38):
ANAPC5, ARHGAP26, ARSD, ASPN, ATP1B1, ATP6V0A1, BAZ2A, CACNA1I, CCDC30, CHAC1, CXCL2, EXOSC4, GGCX, INO80B, INTS9, KBTBD2, LAMP2, MAPKBP1, MARS1, MPP3, MTCL1, NPR2, NRIP3, PARD3, PATJ,
PGAM1, RELB, RPS6KB1, SULT1E1, TAFAZZIN, TCP11L1, TJAP1, TM4SF1, UCP3, XK, YME1L1, ZNF10, ZNF407

Down-regulated or lower (11):
- UTP25 (UTP25 small subunit processome component)
- ACYP2 (acylphosphatase 2)
- CASP10 (caspase 10)
- ADRB2 (adrenoceptor beta 2)
- COL4A1 (collagen type IV alpha 1 chain)
- CDT1 (chromatin licensing and DNA replication factor 1)
- CYP3A43 (cytochrome P450 family 3 subfamily A member 43)
- ACSBG1 (acyl-CoA synthetase bubblegum family member 1)
- CYP1A1 (cytochrome P450 family 1 subfamily A member 1)
- C6orf62 (chromosome 6 open reading frame 62)
- ATXN7L1 (ataxin 7 like 1)

Set: CPC001 PC3 6H-selinidin-10.0
